# PAC-1

Organism: Homo sapiens
Source: Harmonizome dataset LINCS L1000 CMAP Chemical Perturbation Consensus Signatures
Set type: small molecule perturbation
Association: gene-small molecule associations by differential expression of gene following small molecule perturbation
Measurement: gene expression by L1000 assay

Increased expression (3):
BNIP3, ALDOC, P4HA1
